Set: BC-02-SI44_0.1uM
Species: Homo sapiens
Database: Harmonizome dataset NIBR DRUG-seq U2OS MoA Box Gene Expression Profiles
Description: Dose=0.1uM, Importazole, Importin beta inhibitor targeting KPNB1 (Novartis, 2949965)
Link: https://pubchem.ncbi.nlm.nih.gov/compound/2949965
Set type: drug perturbation
Association: gene-drug perturbation associations by differential expression of gene following drug perturbation
Measurement: gene expression by RNA-seq

Increased expression (3):
RPS16, TNNT1, NDUFA9

Decreased expression (4):
MAOA, ZNF740, MAP3K3, SLC25A21
